APLN
Homo sapiens, Harmonizome dataset CM4AI KOLF21J CRISPRi Gene Perturbation Atlas

apelin. This gene encodes a peptide that functions as an endogenous ligand for the G protein coupled receptor APJ. The encoded protein is synthesized as a prepropeptide that is processed into biologically active C-terminal fragments. The peptide fragments activate different tissue specific signaling pathways that regulate diverse biological functions including fluid homeostasis, cardiovascular function and insulin secretion. This protein also functions as a coreceptor for the human immunodeficiency virus 1.[provided by RefSeq, Feb 2010] (NCBI Entrez Gene Database, 8862)

Set type: gene perturbation
Association: gene-gene perturbation associations by differential expression of gene A following perturbation of gene B
Measurement: gene expression by RNA-seq

Increased expression (245):
NIPSNAP3B PADI6 SLC12A1 S100A2 PDZRN4 GGN KLK4 ANKRD34A MAP6 SULT6B1 AIFM3 CACNG2 MST1 KLHL34 ZBTB12 GSTT2B ASAH2 ADAM8 CD8A BIN2 ANKRD53 SUSD2 UNC93A PCDHGA11 LOC124902436
DRP2 RDH16 NBPF20 AKAP14 NXPH4 ATOH8 CRYGA PDYN PRODH2 IL32 SPINK4 SLC46A2 RSPH6A PTX3 LGALS9 KLRK1 PI16 IGFL3 C6orf52 CELF3 SHE BHLHE40 ARSA OC90 TNFSF13
DIRAS2 GNAT3 ASB17 KHDC3L FOLR2 KCNE2 CRH C8orf74 CASP4 XCL1 CNTNAP4 FFAR4 OR2B6 ADAMTSL2 FAM167A CSP2 AVPR1B VGLL2 MUSTN1 MYZAP TMPRSS4 NEURL3 SLC25A2 TMEM40 RAB36
SPATA22 PTH1R STRIT1 SPATS1 REELD1 CIMAP1C C1orf232 C17orf113 H2BW1 ELOA2 CCDC190 WDR97 CPLANE2 NSG2 ZNF705D MRPS35 DLK1 GGT6 CPNE6 HHEX SCARA5 COL19A1 TARP ENPP6 LURAP1L
PDE6A PDE6C CLDN2 NXPE1 DSG1 GPR85 OOSP1 PLD4 ATP2B3 CCR3 APOBEC4 TLR7 SCRT2 ZIC4 FYN TXLNB FAM209A ERMN MPZL2 TPPP2 SPHKAP CD177 ALOX15B CARD6 ABCA10
PLGLB1 SLITRK6 PPEF2 PRSS38 NPAS4 PNLIP NYX PATE3 PATE2 SMIM22 PCDHGB5 CCDC27 WNT7B CYP26B1 RGCC CD53 SERINC4 F2RL2 PDCD1 NOX1 LCNL1 EDN1 FBXO40 RAB40A GLO1
ZNF843 CCL27 SPATA9 GPBAR1 ASGR2 DLEC1 CHTF8 GALP ACADL EEF1B2 MAGEC3 ASCL5 KIF19 LEP NWD2 UFSP1 ART1 RAD9B SPACA3 RNF39 MAS1 ITIH2 GAD1 MEIOB ADAM20
CACNA2D4 KCNA2 OTOGL CASQ1 CCNA1 TGM2 ADAM18 DNAJB7 TTC29 MST1R TTC22 IL33 BST1 ZNF33A TRIM56 ALK RUNDC3A HHIPL1 SKP2 EIF2S2 NREP TLR2 ZC3H11A HMGCR AMER1
TCP11L2 SLC2A7 MACROD2 NEMP1 H3C13 TEX30 CPNE1 SNX2 DIO2 CAP1 CCDC122 CSRP2 ECHS1 MCM8 SENP1 SQSTM1 BAMBI CCDC28B PREP SLC25A5 MRPS16 NSUN5 ERGIC2 TUBD1 AFF3
APBB1 ANGEL2 ATG13 PHF3 RAB5A UTF1 EME2 DORIP1 IQUB SMIM1 IRF2BP1 IKZF1 FKBP3 CD63 PTPRS SNUPN APC MYORG EGFL8 GHITM

Decreased expression (117):
- PGF (placental growth factor)
- HEYL (hes related family bHLH transcription factor with YRPW motif like)
- HPSE (heparanase)
- APCDD1 (APC down-regulated 1)
- ARHGAP30 (Rho GTPase activating protein 30)
- APOBEC3G (apolipoprotein B mRNA editing enzyme catalytic subunit 3G)
- FCGBP (Fc gamma binding protein)
- CASP8 (caspase 8)
- LAG3 (lymphocyte activating 3)
- KCNJ13 (potassium inwardly rectifying channel subfamily J member 13)
- SOX8 (SRY-box transcription factor 8)
- SNX8 (sorting nexin 8)
- ZNF25 (zinc finger protein 25)
- GJD3 (gap junction protein delta 3)
- CDC42BPG (CDC42 binding protein kinase gamma)
- HACD2 (3-hydroxyacyl-CoA dehydratase 2)
- GPR78 (G protein-coupled receptor 78)
- COPB1 (coat protein complex I subunit beta 1)
- CORIN (corin, serine peptidase)
- APOA1 (apolipoprotein A1)
- SH2D6 (SH2 domain containing 6)
- NKX3-1 (NK3 homeobox 1)
- TSFM (Ts translation elongation factor, mitochondrial)
- CATSPER3 (cation channel sperm associated 3)
- AKAP5 (A-kinase anchoring protein 5)
- GJA9 (gap junction protein alpha 9)
- GJA5 (gap junction protein alpha 5)
- COL7A1 (collagen type VII alpha 1 chain)
- ROBO1 (roundabout guidance receptor 1)
- SOX10 (SRY-box transcription factor 10)
- FGFRL1 (fibroblast growth factor receptor like 1)
- GJB3 (gap junction protein beta 3)
- CA1 (carbonic anhydrase 1)
- RAPSN (receptor associated protein of the synapse)
- CD164L2 (CD164 molecule like 2)
- LRRC61 (leucine rich repeat containing 61)
- CKM (creatine kinase, M-type)
- AGBL1 (AGBL carboxypeptidase 1)
- SLC27A2 (solute carrier family 27 member 2)
- SLC67A1 (solute carrier family 67 member 1)
- SDR42E2 (short chain dehydrogenase/reductase family 42E, member 2)
- TRIM68 (tripartite motif containing 68)
- JAK3 (Janus kinase 3)
- ACTA2 (actin alpha 2, smooth muscle)
- FBP1 (fructose-bisphosphatase 1)
- RASL11B (RAS like family 11 member B)
- MUC19 (mucin 19, oligomeric (gene/pseudogene))
- CNTD1 (cyclin N-terminal domain containing 1)
- PLCD4 (phospholipase C delta 4)
- GNA15 (G protein subunit alpha 15)
- ABLIM3 (actin binding LIM protein family member 3)
- NPM2 (nucleophosmin/nucleoplasmin 2)
- ARHGAP40 (Rho GTPase activating protein 40)
- DAGLA (diacylglycerol lipase alpha)
- BCL6 (BCL6 transcription repressor)
- CATSPERQ (catsper channel auxiliary subunit theta)
- DGKG (diacylglycerol kinase gamma)
- HMBOX1 (homeobox containing 1)
- CAMSAP2 (calmodulin regulated spectrin associated protein family member 2)
- SPC24 (SPC24 component of NDC80 kinetochore complex)
- PSMD4 (proteasome 26S subunit ubiquitin receptor, non-ATPase 4)
- RRM2B (ribonucleotide reductase regulatory TP53 inducible subunit M2B)
- PLEKHB1 (pleckstrin homology domain containing B1)
- KIFC1 (kinesin family member C1)
- RMND5A (required for meiotic nuclear division 5 homolog A)
- DECR2 (2,4-dienoyl-CoA reductase 2)
- C6orf47 (chromosome 6 open reading frame 47)
- PRRG1 (proline rich and Gla domain 1)
- ZNF292 (zinc finger protein 292)
- C2CD3 (C2 domain containing 3 centriole elongation regulator)
- MAP3K10 (mitogen-activated protein kinase kinase kinase 10)
- ATPAF1 (ATP synthase mitochondrial F1 complex assembly factor 1)
- EIF3E (eukaryotic translation initiation factor 3 subunit E)
- CRAT (carnitine O-acetyltransferase)
- NFKBIZ (NFKB inhibitor zeta)
- RLIM (ring finger protein, LIM domain interacting)
- TZMP1 (transition zone microprotein 1)
- EMC6 (ER membrane protein complex subunit 6)
- NAA80 (N-alpha-acetyltransferase 80, NatH catalytic subunit)
- FGF12 (fibroblast growth factor 12)
- MGAT4C (MGAT4 family member C)
- LDAH (lipid droplet associated hydrolase)
- GPX2 (glutathione peroxidase 2)
- GCNT4 (glucosaminyl (N-acetyl) transferase 4)
- PLCL2 (phospholipase C like 2)
- LIG4 (DNA ligase 4)
- PDGFRB (platelet derived growth factor receptor beta)
- MIF4GD (MIF4G domain containing)
- JMJD4 (jumonji domain containing 4)
- COLGALT1 (collagen beta(1-O)galactosyltransferase 1)
- SCO1 (synthesis of cytochrome C oxidase 1)
- GPRIN3 (GPRIN family member 3)
- ZNF267 (zinc finger protein 267)
- H2BC9 (H2B clustered histone 9)
- DNPEP (aspartyl aminopeptidase)
- SWSAP1 (SWIM-type zinc finger 7 associated protein 1)
- LSMEM1 (leucine rich single-pass membrane protein 1)
- SSPN (sarcospan)
- CRYGS (crystallin gamma S)
- NUP155 (nucleoporin 155)
- CUL9 (cullin 9)
- CDC42EP5 (CDC42 effector protein 5)
- SENP7 (SUMO specific peptidase 7)
- TLNRD1 (talin rod domain containing 1)
- SCLY (selenocysteine lyase)
- SMS (spermine synthase)
- GPR139 (G protein-coupled receptor 139)
- ZNF219 (zinc finger protein 219)
- MBLAC2 (metallo-beta-lactamase domain containing 2)
- HLA-A (major histocompatibility complex, class I, A)
- CAPN12 (calpain 12)
- UGT8 (UDP glycosyltransferase 8)
- CCDC125 (coiled-coil domain containing 125)
- GRPR (gastrin releasing peptide receptor)
- CATSPERG (catsper channel auxiliary subunit gamma)
- DDX23 (DEAD-box helicase 23)
- TSPAN31 (tetraspanin 31)
